Gene set: Elagolix sodium_NCI-H2122
Species: Homo sapiens
Database: Harmonizome dataset Tahoe Therapeutics Tahoe 100M Perturbation Atlas
Description: Elagolix sodium perturbation in NCI-H2122 cell line (Tahoe Therapeutics)
Set type: drug perturbation
Association: gene-drug perturbation associations by differential expression of gene following drug perturbation
Measurement: gene expression by RNA-seq

Increased expression (100):
- NDRG1 (N-myc downstream regulated 1)
- BACE2 (beta-secretase 2)
- EFNA5 (ephrin A5)
- LPP (LIM domain containing preferred translocation partner in lipoma)
- IGF2 (insulin like growth factor 2)
- MACF1 (microtubule actin crosslinking factor 1)
- FLNB (filamin B)
- ITGA2 (integrin subunit alpha 2)
- BNIP3L (BCL2 interacting protein 3 like)
- EGFR (epidermal growth factor receptor)
- AHNAK (AHNAK nucleoprotein)
- NALF1 (NALCN channel auxiliary factor 1)
- DCBLD2 (discoidin, CUB and LCCL domain containing 2)
- DOCK4 (dedicator of cytokinesis 4)
- AKAP13 (A-kinase anchoring protein 13)
- SEMA4B (semaphorin 4B)
- DSG2 (desmoglein 2)
- NR3C1 (nuclear receptor subfamily 3 group C member 1)
- SERPINA1 (serpin family A member 1)
- IGF2BP3 (insulin like growth factor 2 mRNA binding protein 3)
- UACA (uveal autoantigen with coiled-coil domains and ankyrin repeats)
- GRB10 (growth factor receptor bound protein 10)
- LAMA4 (laminin subunit alpha 4)
- NKD1 (NKD inhibitor of Wnt signaling pathway 1)
- SERINC5 (serine incorporator 5)
- SLTM (SAFB like transcription modulator)
- CENPF (centromere protein F)
- MEF2A (myocyte enhancer factor 2A)
- PSD3 (pleckstrin and Sec7 domain containing 3)
- DDX5 (DEAD-box helicase 5)
- SLC25A37 (solute carrier family 25 member 37)
- HIVEP2 (HIVEP zinc finger 2)
- CHD7 (chromodomain helicase DNA binding protein 7)
- RPS12 (ribosomal protein S12)
- BICC1 (BicC family RNA binding protein 1)
- ROCK2 (Rho associated coiled-coil containing protein kinase 2)
- EIF1 (eukaryotic translation initiation factor 1)
- LAMB3 (laminin subunit beta 3)
- UBR4 (ubiquitin protein ligase E3 component n-recognin 4)
- LIMS1 (LIM zinc finger domain containing 1)
- SMG6 (SMG6 nonsense mediated mRNA decay factor)
- SP100 (SP100 nuclear body protein)
- VCL (vinculin)
- FMNL2 (formin like 2)
- HNRNPA2B1 (heterogeneous nuclear ribonucleoprotein A2/B1)
- SERPINE1 (serpin family E member 1)
- LOC102724023 (glutamine amidotransferase class 1 domain containing 3B)
- MAFK (MAF bZIP transcription factor K)
- ACTN4 (actinin alpha 4)
- ACTG1 (actin gamma 1)
- HIPK2 (homeodomain interacting protein kinase 2)
- PITPNC1 (phosphatidylinositol transfer protein cytoplasmic 1)
- ZNF638 (zinc finger protein 638)
- ITPR2 (inositol 1,4,5-trisphosphate receptor type 2)
- TEAD1 (TEA domain transcription factor 1)
- YAP1 (Yes1 associated transcriptional regulator)
- RPS19 (ribosomal protein S19)
- COL6A3 (collagen type VI alpha 3 chain)
- PCNX1 (pecanex 1)
- SON (SON DNA and RNA binding protein)
- PDLIM5 (PDZ and LIM domain 5)
- YTHDC1 (YTH N6-methyladenosine RNA binding protein C1)
- CFDP1 (chromatin remodeling protein CFDP1)
- ITGA3 (integrin subunit alpha 3)
- SREK1 (splicing regulatory glutamic acid and lysine rich protein 1)
- TCF7L2 (transcription factor 7 like 2)
- NPTN (neuroplastin)
- CD47 (CD47 molecule)
- DIAPH2 (diaphanous related formin 2)
- RERE (arginine-glutamic acid dipeptide repeats)
- TGFBI (transforming growth factor beta induced)
- STK24 (serine/threonine kinase 24)
- WDR45B (WD repeat domain 45B)
- RNF213 (ring finger protein 213)
- ABHD17C (abhydrolase domain containing 17C, depalmitoylase)
- C3 (complement C3)
- MRTFA (myocardin related transcription factor A)
- SRGAP1 (SLIT-ROBO Rho GTPase activating protein 1)
- SLK (STE20 like kinase)
- DCAF6 (DDB1 and CUL4 associated factor 6)
- VEGFA (vascular endothelial growth factor A)
- EML4 (EMAP like 4)
- ASCC3 (activating signal cointegrator 1 complex subunit 3)
- CEACAM5 (CEA cell adhesion molecule 5)
- SIK3 (SIK family kinase 3)
- GULP1 (GULP PTB domain containing engulfment adaptor 1)
- ELF2 (E74 like ETS transcription factor 2)
- FOXO1 (forkhead box O1)
- TBC1D8 (TBC1 domain family member 8)
- WWTR1 (WW domain containing transcription regulator 1)
- PPP4R3B (protein phosphatase 4 regulatory subunit 3B)
- KANSL1 (KAT8 regulatory NSL complex subunit 1)
- ARHGAP26 (Rho GTPase activating protein 26)
- LIMCH1 (LIM and calponin homology domains 1)
- FNDC3A (fibronectin type III domain containing 3A)
- RPL37A (ribosomal protein L37a)
- AGO2 (argonaute RISC catalytic component 2)
- ASAP1 (ArfGAP with SH3 domain, ankyrin repeat and PH domain 1)
- GLIS3 (GLIS family zinc finger 3)
- HSPD1 (heat shock protein family D (Hsp60) member 1)

Decreased expression (100):
- FN1 (fibronectin 1)
- GAPDH (glyceraldehyde-3-phosphate dehydrogenase)
- HSP90B1 (heat shock protein 90 beta family member 1)
- PTMA (prothymosin alpha)
- HSPA5 (heat shock protein family A (Hsp70) member 5)
- PABPC1 (poly(A) binding protein cytoplasmic 1)
- VMP1 (vacuole membrane protein 1)
- CSNK1A1 (casein kinase 1 alpha 1)
- SPAG9 (sperm associated antigen 9)
- YWHAZ (tyrosine 3-monooxygenase/tryptophan 5-monooxygenase activation protein zeta)
- FTL (ferritin light chain)
- NEDD4L (NEDD4 like E3 ubiquitin protein ligase)
- RNF19A (ring finger protein 19A, RBR E3 ubiquitin protein ligase)
- HNRNPU (heterogeneous nuclear ribonucleoprotein U)
- ARIH1 (ariadne RBR E3 ubiquitin protein ligase 1)
- ASPH (aspartate beta-hydroxylase)
- SEC31A (SEC31 homolog A, COPII component)
- KRT17 (keratin 17)
- ELL2 (elongation factor for RNA polymerase II 2)
- HSP90AB1 (heat shock protein 90 alpha family class B member 1)
- B2M (beta-2-microglobulin)
- GPC6 (glypican 6)
- RPL35A (ribosomal protein L35a)
- ERN1 (endoplasmic reticulum to nucleus signaling 1)
- PPP6R3 (protein phosphatase 6 regulatory subunit 3)
- CYRIB (CYFIP related Rac1 interactor B)
- STC1 (stanniocalcin 1)
- MORF4L2 (mortality factor 4 like 2)
- UBR5 (ubiquitin protein ligase E3 component n-recognin 5)
- SETD5 (SET domain containing 5)
- AK1 (adenylate kinase 1)
- LSAMP (limbic system associated membrane protein)
- ARF1 (ARF GTPase 1)
- FTH1 (ferritin heavy chain 1)
- DGKD (diacylglycerol kinase delta)
- HMGCS1 (3-hydroxy-3-methylglutaryl-CoA synthase 1)
- ZSWIM6 (zinc finger SWIM-type containing 6)
- HERC4 (HECT and RLD domain containing E3 ubiquitin protein ligase 4)
- NBAS (NBAS subunit of NRZ tethering complex)
- ANXA1 (annexin A1)
- RORA (RAR related orphan receptor A)
- COPA (coat protein complex I subunit alpha)
- TANC2 (tetratricopeptide repeat, ankyrin repeat and coiled-coil containing 2)
- TMOD3 (tropomodulin 3)
- PTK2 (protein tyrosine kinase 2)
- HNRNPC (heterogeneous nuclear ribonucleoprotein C)
- GSK3B (glycogen synthase kinase 3 beta)
- CBFA2T2 (CBFA2/RUNX1 partner transcriptional co-repressor 2)
- SGIP1 (SH3GL interacting endocytic adaptor 1)
- SOD2 (superoxide dismutase 2)
- AGFG1 (ArfGAP with FG repeats 1)
- ADNP (activity dependent neuroprotector homeobox)
- NPM1 (nucleophosmin 1)
- ASH1L (ASH1 like histone lysine methyltransferase)
- NAMPT (nicotinamide phosphoribosyltransferase)
- MDM2 (MDM2 proto-oncogene)
- DNAJC3 (DnaJ heat shock protein family (Hsp40) member C3)
- AFF1 (ALF transcription elongation factor 1)
- PLAUR (plasminogen activator, urokinase receptor)
- GPR107 (G protein-coupled receptor 107)
- RNF145 (ring finger protein 145)
- YWHAB (tyrosine 3-monooxygenase/tryptophan 5-monooxygenase activation protein beta)
- MATR3 (matrin 3)
- ANXA2 (annexin A2)
- LUC7L3 (LUC7 like 3 pre-mRNA splicing factor)
- KMT2E (lysine methyltransferase 2E (inactive))
- ARHGEF12 (Rho guanine nucleotide exchange factor 12)
- ZFP36L1 (ZFP36 like 1 zinc finger CCCH-type)
- RPS6 (ribosomal protein S6)
- F3 (coagulation factor III, tissue factor)
- PRKRIP1 (PRKR interacting protein 1)
- MAP3K20 (mitogen-activated protein kinase kinase kinase 20)
- KDM4C (lysine demethylase 4C)
- P4HB (prolyl 4-hydroxylase subunit beta)
- MSN (moesin)
- PDIA3 (protein disulfide isomerase family A member 3)
- MCL1 (MCL1 apoptosis regulator, BCL2 family member)
- ARID2 (AT-rich interaction domain 2)
- CNOT4 (CCR4-NOT transcription complex subunit 4)
- ARID1B (AT-rich interaction domain 1B)
- ZNF609 (zinc finger protein 609)
- SDC4 (syndecan 4)
- EGR1 (early growth response 1)
- XPO1 (exportin 1)
- RAB2A (RAB2A, member RAS oncogene family)
- ATP2B1 (ATPase plasma membrane Ca2+ transporting 1)
- CEMIP (cell migration inducing hyaluronidase 1)
- S100A6 (S100 calcium binding protein A6)
- P4HA1 (prolyl 4-hydroxylase subunit alpha 1)
- EZR (ezrin)
- UBE2E2 (ubiquitin conjugating enzyme E2 E2)
- ZFR (zinc finger RNA binding protein)
- STAU1 (staufen double-stranded RNA binding protein 1)
- TAOK3 (TAO kinase 3)
- PACSIN2 (protein kinase C and casein kinase substrate in neurons 2)
- PPP2R5E (protein phosphatase 2 regulatory subunit B'epsilon)
- EIF3E (eukaryotic translation initiation factor 3 subunit E)
- RPRD2 (regulation of nuclear pre-mRNA domain containing 2)
- NRG1 (neuregulin 1)
- POTEF (POTE ankyrin domain family member F)
